Organism: Homo sapiens
Source: Enrichr library HDSigDB Human 2021
Set type: gene signatures collected for Huntington's disease research
Resource: https://www.hdinhd.org/

Genes (499):
PRKAG2 AKAP13 SLC30A1 PPP2R5A LBR PPP1R2 FLI1 CTNNA1 ISYNA1 CACNA1E DYNC1LI2 FBXL3 EXOC6B SERF2 MPHOSPH8 H3-5 NDUFA2 CAP1 ARHGAP31 FAM20A SVIL PLPP6 DDX17 UBC GARRE1
EPC1 EIF4B RPL6 NDUFC2 POMP TMSB4X RPS10 SETD2 SKIL BMPR2 NDUFB9 SPRED2 TAF1L NT5C2 SPARC CDC42BPB IFT20 GHITM CNST ZMYND11 JUNB PSMC3 GNB1 RAPGEF1 CCNYL3
NUTF2 RHOA GUCY1A1 PER1 NDRG4 NEDD9 FAU RPS27A CTNNB1 MT1X MT-ND1 ZMYM5 CNTN5 H3-3A TMED9 CSAD DENND5B MAP3K20 CAPN2 TTR RPSA GSTM2 AIDA SAFB2 RPL26L1
PPP1R11 TLK2 GNAI2 SNX3 ABLIM2 TEAD1 ZFX ADCY5 ZDHHC18 RPL28 VMP1 SESN3 SLC7A1 CHGB MYO18A SPATS2 YWHAB TMA7 PPP1CB ATF2 RPL18 UTY NDRG1 GSTM1 PTMA
RASGRP3 NET1 KCTD3 MAL SCAF11 LTBP4 TM6SF1 PRPF8 PDLIM5 TMCO1 ZFP36L1 MIER1 ARF1 SCN4B TMEM158 PGAM4 NOL11 EPB41L2 SLC25A5 FNBP1L NR6A1 ARF5 ZC3H7A HIGD1A BCL2
ATOX1 TSC22D1 ANKRD13C PPP1R2P1 PAFAH1B1 ECI2 CANX PRKAR2B PHF21A KITLG SLC6A6 CHCHD10 PRKD1 GOLGB1 CCNT1 ANAPC1 TIMP3 DDX3Y UQCRQ S100A13 PHKB PSME1 TOR1AIP1 TSPAN7 LY6E
PLCG1 RPL24 CKB GOLGA4 KIF13A YWHAH MT2A AGFG1 ID3 NDN NDUFC2-KCTD14 SLC1A1 RNF19A TMEM245 GCNT2 BTAF1 JCAD MTDH GATM TAMALIN PTMS FTL SERBP1 ZNF644 SPARCL1
LUZP1 DUSP16 TAF1 RPS3A GSK3A BCAR3 MAP4 SETD7 SSH1 PCP4L1 MTSS1 ITIH5 RSF1 ZKSCAN3 KDELR1 APLP2 PLEKHH2 RGS4 SIRT2 PLP1 PEA15 MYL6 ITFG1 MAGI3 CAMK2N1
NOVA2 SRRM2 MAPK14 CYB5B NUFIP2 ARHGDIA PNKD ANXA3 LRRK2 BBS7 EFR3B CALM1 SOX13 GRM3 AKAP9 GABARAPL1 RBM39 LSM6 ATP6V0B PTN PODXL ARGLU1 SRSF5 RAB2A RAPGEF4
RCOR1 ARHGAP29 ACTB SORBS1 WIPF1 PENK CRIP2 RPL34 ZBTB20 AKAP8L UBE2D2 TBC1D23 PDE10A RPL35A HLF GABARAPL3 MXD4 DDX3X MCMBP CDK13 GPR88 SUSD6 ATP6V1G1 NPAS2 PSMD8
CFDP1 TAB2 JAM2 TMBIM6 RPS16 HDAC9 SHROOM2 CDC42EP3 PICALM BDP1 CBX3 PTK2B KLF9 APOE RGCC EOGT RASAL2 SESN1 RASSF8 ALAS1 PTPRA CCNY LRRC41 ACTN4 RAB18
CST3 ST6GALNAC5 STIM1 RPL23 FBXO11 MT-CO1 ZBTB7A LARP1 RPS5 DCUN1D2 SCD SPTAN1 STXBP6 CLU CSDE1 CNOT7 COXFA4 PLEC AK3 WASF2 FERMT2 PPARD WNK1 PTPRD IER5
LRP10 GOLGA2 THSD7A PHF3 UBB SLC25A3 SF3B1 AP3S1 INTS8 BSG COPE TCF7L2 RPS3 COL4A1 RHOB ODF2 INSR TMA7B PPP1R2B ZHX3 UBE2M PPP1R15B RAB22A ALCAM ABCG2
GNAS COX6A1 SELENOK SLC4A4 ARID4B ARHGAP32 STAG1 IRF2BPL MED13 HSP90AB3P MSN VCF1 HSP90AB1 SOCS5 CORO2B B4GALT1 RPN1 TNRC6A CTTNBP2 GTF2I SLC6A1 BRD2 DOT1L CDK14 PTPRR
SLC2A1 TSC22D3 MYL12A DLC1 GLS PIAS1 RAB5C CLIC4 ITGA6 CALU AFAP1L1 COBLL1 CABLES1 ANKRD13A LRRN3 MAFG HNRNPF SIPA1L3 RAB1A RABEP1 SPPL2A GABPB1 DYNLL1 B2M HNRNPH3
KDM6A KANK3 MOBP MIDN TBC1D12 TSPAN13 G3BP1 IRAK1 CCDC88A SH3BP4 ECE1 ERBIN ACO2 BIRC6 SRPK2 NXN CHST11 NOTCH1 TBCK RPS25 MCL1 SEMA7A R3HDM2 MBTD1 CLTC
NEMF CCDC141 CCNYL1 GSTM5 PTPN12 PPFIBP1 NRAS KANSL1L UCHL5 UBE2D3 BCAS3 ADK SHANK3 SELENOP LARP4B ZKSCAN4 RPS8 RPL3 TSPAN9 SARNP KLF7 ZFYVE9 ABCF1 CTTNBP2NL GPD2
SUMO2 MYL12B PDP1 VPS36 RPS23 ARL2BP NFIC ZNF207 NOL7 TUBB MACF1 ASAP1 RRP1 ITPKB SLC25A4 MPRIP ARPC1A VAPB GNAQ IQSEC2 FUT8 RPL26 EEF2 UBE2O TCEAL9
SLX4IP CLDN11 FAM219B RPS15 SAP30BP RPS4X CNBP HSPA8 AKAP12 HIVEP2 RPSA2 BRD1 APH1A CMSS1 RYK RPL27A HNRNPL TBC1D4 FOXN3 PTPRF SRSF7 CNTN4 NFKBIA NIBAN2 PSAP
CCNYL2 TMEM50A SSRP1 DUSP11 BTBD7 SSB CCSER2 TOX4 SENP6 IMPDH1 AMFR JUND INF2 DUSP3 JUN YWHAZ PGAM1 CEBPG EIF4H RGS9 TMEM59 RPS6 QTMAN UBR1

Gene set: Genes Down-Regulated In Endothelial Cells Of zQ175DN Vs WT PMID32681824
Study: PMID:32681824
